LJP005 HS578T 3H-mitoxantrone-1.11
Homo sapiens, Enrichr library LINCS L1000 Chem Pert

Set type: genes differentially expressed after treatment with a drug or compound
Resource: https://clue.io/

Up-regulated or higher (35):
- GNB5 (G protein subunit beta 5)
- RBP1 (retinol binding protein 1)
- MAOB (monoamine oxidase B)
- ZIC1 (Zic family zinc finger 1)
- OSBPL9 (oxysterol binding protein like 9)
- MMP9 (matrix metallopeptidase 9)
- RASGRP1 (RAS guanyl releasing protein 1)
- NPR3 (natriuretic peptide receptor 3)
- APBB2 (amyloid beta precursor protein binding family B member 2)
- PRKCH (protein kinase C eta)
- LYRM1 (LYR motif containing 1)
- COMP (cartilage oligomeric matrix protein)
- IGFBP2 (insulin like growth factor binding protein 2)
- MMP1 (matrix metallopeptidase 1)
- ITM2A (integral membrane protein 2A)
- H2BC12 (H2B clustered histone 12)
- PSPH (phosphoserine phosphatase)
- MAN1A1 (mannosidase alpha class 1A member 1)
- PRG2 (proteoglycan 2, pro eosinophil major basic protein)
- SLC1A1 (solute carrier family 1 member 1)
- DNAJC12 (DnaJ heat shock protein family (Hsp40) member C12)
- SERPINE2 (serpin family E member 2)
- CA1 (carbonic anhydrase 1)
- BCAT1 (branched chain amino acid transaminase 1)
- H2BC5 (H2B clustered histone 5)
- CDC50B (cell division cycle 50 P4-ATPase accessory subunit B)
- COXFA4L2 (cytochrome c oxidase hypoxia associated subunit FA4L2)
- ST6GALNAC2 (ST6 N-acetylgalactosaminide alpha-2,6-sialyltransferase 2)
- TFPI2 (tissue factor pathway inhibitor 2)
- H2BC12L (H2B clustered histone 12 like)
- MPZL1 (myelin protein zero like 1)
- PKP2 (plakophilin 2)
- TAC1 (tachykinin precursor 1)
- SPP1 (secreted phosphoprotein 1)
- OSBPL10 (oxysterol binding protein like 10)

Down-regulated or lower (102):
- CEBPB (CCAAT enhancer binding protein beta)
- TCIM (transcriptional and immune response regulator)
- ADGRG6 (adhesion G protein-coupled receptor G6)
- PAFAH1B1 (platelet activating factor acetylhydrolase 1b regulatory subunit 1)
- RARRES1 (retinoic acid receptor responder 1)
- PLPP3 (phospholipid phosphatase 3)
- BIRC3 (baculoviral IAP repeat containing 3)
- GEM (GTP binding protein overexpressed in skeletal muscle)
- DENND2D (DENN domain containing 2D)
- TCFL5 (transcription factor like 5)
- STC2 (stanniocalcin 2)
- AZGP1 (alpha-2-glycoprotein 1, zinc-binding)
- SEPHS1 (selenophosphate synthetase 1)
- CDC42SE1 (CDC42 small effector 1)
- DERA (deoxyribose-phosphate aldolase)
- FTH1 (ferritin heavy chain 1)
- GLIPR1 (GLI pathogenesis related 1)
- BHLHE40 (basic helix-loop-helix family member e40)
- NR4A3 (nuclear receptor subfamily 4 group A member 3)
- ERBB2 (erb-b2 receptor tyrosine kinase 2)
- DUSP1 (dual specificity phosphatase 1)
- EFEMP1 (EGF-like fibulin extracellular matrix protein 1)
- TICAM1 (TIR domain containing adaptor molecule 1)
- ARID5B (AT-rich interaction domain 5B)
- EGR2 (early growth response 2)
- PHLDA1 (pleckstrin homology like domain family A member 1)
- PHLDA2 (pleckstrin homology like domain family A member 2)
- GPRC5A (G protein-coupled receptor class C group 5 member A)
- FOXO3 (forkhead box O3)
- RPP38 (ribonuclease P/MRP subunit p38)
- NFKBIA (NFKB inhibitor alpha)
- IGLJ3 (immunoglobulin lambda joining 3)
- EIF1AY (eukaryotic translation initiation factor 1A Y-linked)
- DDX3Y (DEAD-box helicase 3 Y-linked)
- MCL1 (MCL1 apoptosis regulator, BCL2 family member)
- NFIL3 (nuclear factor, interleukin 3 regulated)
- TIPARP (TCDD inducible poly(ADP-ribose) polymerase)
- CST3 (cystatin C)
- SMOX (spermine oxidase)
- CTNND1 (catenin delta 1)
- MAT2A (methionine adenosyltransferase 2A)
- ABCA8 (ATP binding cassette subfamily A member 8)
- SOX9 (SRY-box transcription factor 9)
- EIF5 (eukaryotic translation initiation factor 5)
- DNAJB1 (DnaJ heat shock protein family (Hsp40) member B1)
- IRS2 (insulin receptor substrate 2)
- HOXA10 (homeobox A10)
- USP7 (ubiquitin specific peptidase 7)
- OLFML3 (olfactomedin like 3)
- CH25H (cholesterol 25-hydroxylase)
- SLC20A1 (solute carrier family 20 member 1)
- KDM5D (lysine demethylase 5D)
- PI3 (peptidase inhibitor 3)
- CDCA4 (cell division cycle associated 4)
- DDIT4 (DNA damage inducible transcript 4)
- CDC25B (cell division cycle 25B)
- SMAD1 (SMAD family member 1)
- SUV39H1 (SUV39H1 histone lysine methyltransferase)
- GSDME (gasdermin E)
- ID1 (inhibitor of DNA binding 1)
- HOXB2 (homeobox B2)
- VCL (vinculin)
- SYBU (syntabulin)
- SGK1 (serum/glucocorticoid regulated kinase 1)
- SOD2 (superoxide dismutase 2)
- RBM39 (RNA binding motif protein 39)
- GATA3 (GATA binding protein 3)
- HMOX1 (heme oxygenase 1)
- PTPRO (protein tyrosine phosphatase receptor type O)
- LDLR (low density lipoprotein receptor)
- SDC4 (syndecan 4)
- TFAP2A (transcription factor AP-2 alpha)
- IER3 (immediate early response 3)
- MYC (MYC proto-oncogene, bHLH transcription factor)
- BEX4 (brain expressed X-linked 4)
- HPGD (15-hydroxyprostaglandin dehydrogenase)
- CBR3 (carbonyl reductase 3)
- DUSP5 (dual specificity phosphatase 5)
- HSPA8 (heat shock protein family A (Hsp70) member 8)
- TNC (tenascin C)
- WEE1 (WEE1 G2 checkpoint kinase)
- SELL (selectin L)
- NET1 (neuroepithelial cell transforming 1)
- FOSL1 (FOS like 1, AP-1 transcription factor subunit)
- IER2 (immediate early response 2)
- IGKV1-5 (immunoglobulin kappa variable 1-5)
- CCND1 (cyclin D1)
- DKK1 (dickkopf Wnt signaling pathway inhibitor 1)
- LTB (lymphotoxin beta)
- MAFB (MAF bZIP transcription factor B)
- CD69 (CD69 molecule)
- TNFAIP2 (TNF alpha induced protein 2)
- SLC6A14 (solute carrier family 6 member 14)
- AFF1 (ALF transcription elongation factor 1)
- ARL4C (ARF like GTPase 4C)
- TRIM2 (tripartite motif containing 2)
- CCNF (cyclin F)
- HILPDA (hypoxia inducible lipid droplet associated)
- IGKV4-1 (immunoglobulin kappa variable 4-1)
- IGHD (immunoglobulin heavy constant delta)
- CHN1 (chimerin 1)
- ARHGAP1 (Rho GTPase activating protein 1)
